Organism: Homo sapiens
Source: Harmonizome dataset CM4AI KOLF21J CRISPRi Gene Perturbation Atlas
Set type: gene perturbation
Association: gene-gene perturbation associations by differential expression of gene A following perturbation of gene B
Measurement: gene expression by RNA-seq

Increased expression (240):
ISL1, LAMP5, MAGEA4, CSF1R, VN1R1, CCR6, INCA1, RGPD3, FAM78A, ITGB3, TACR2, LOC124900192, CD8B, PCDH12, ZBTB16, CFAP65, OAZ3, CFAP141, AMDHD1, H3C14, XCR1, CCR9, FABP1, TM4SF20, SPINK1,
OR51A7, MAGEB10, DNAJC5B, UPB1, PPBP, OR2B6, SLC35G5, GLUD2, CD160, TMEM176B, TNFRSF6B, FGF21, NEU4, TBX15, SETSIP, NCF1, VSX1, TAS2R10, LGALS2, OR4D9, REM1, MPP4, LVRN, IL5RA, FOXJ1,
CDKN2B, NFAM1, PTGS2, FAM86B2, C19orf38, TNIP3, EDDM3B, TTLL8, DLX4, RBP4, PCDHA2, MINAR2, GBP4, MCHR1, GPX5, ADGRG3, SPI1, SPRR2A, TRIM31, WDR64, KASH5, SPATA46, COXFA4L3, LOC114841035, LY6S-AS1,
CIMAP1D, CIMAP1B, AKAIN1, POU2AF2, GSTT4, DIPK1C, PROZ, GPR83, TEX101, KLHL33, RASAL3, DNMT3L, TAS2R5, FAM187B, LAPTM5, SLC6A19, LURAP1L, ZSWIM2, OLAH, PNPLA1, PTH, SBSN, GSC, S100P, RUNX3,
SLAMF6, TLR1, LIX1, CEMP1, PITX3, KLHL41, FNDC8, PDCL2, PCDHGB4, SEC14L3, HOPX, PRR35, DES, KRT15, FGR, ARL13A, ECM1, PHOX2A, ZC3H12D, MORN5, LRRC46, LRRC43, HPX, KLF1, GLT1D1,
SERINC4, C2orf66, NIPAL4, S100A14, MAB21L2, TTC9B, CST7, C22orf42, C2CD4A, SFR1, NXNL1, MRLN, NTN5, TP63, LIMS3, TMEM86A, GRAPL, ARR3, A1CF, IFNK, TGM1, TMEM215, ZNF648, ZNF831, IRX5,
PDK4, GALNTL5, SIDT1, TMEM52B, USE1, LAMB4, LRRN4, LGALS14, TRIM7, KISS1, MOG, AMER3, C1orf105, SLC7A4, RNF224, CD28, ZNF534, POTEC, SCN7A, PROX1, HGH1, SETD7, EEF1E1, CCDC184, WDR88,
SUGCT, ELK4, RASAL2, USPL1, PHC2, TRUB1, RAPGEF6, SDC1, ZFAND2A, UPK1A, B3GNT7, ATP11A, ADPRH, LYST, CARMIL3, SLC9A2, MIXL1, LRRC24, NOL3, CLEC19A, ZNF540, C1QTNF1, B9D2, TUSC3, VPS37A,
TTC16, ADAMTS14, SMCR8, GABRA4, KLF9, RLN1, SPINK9, DRC1, MEF2B, TAFAZZIN, ADAM15, ATF6, GPR143, YTHDF3, RSPH3, DMAC2, NDUFC2, PITPNB, ZC3H3, TNFAIP1, IFT52, SRFBP1, ANKRA2, TBCB, CELF5,
ALPK1, HSD17B8, C1orf74, ATXN1L, TMEM69, C1orf174, EXOSC1, APBA2, DDB2, ANKDD1A, HNRNPDL, PPP1R14A, PSMC6, TNK2, CDH3

Decreased expression (115):
MAP6, H3C13, RBM44, OR52A1, QRICH2, SULT1A3, IFIH1, MFSD6L, TTBK1, NKX3-1, TMEM229A, CPZ, PRICKLE4, TNFSF4, PANO1, RNASEL, LYNX1, MFAP4, C6orf58, BCAS1, BTLA, PGAM4, CBX8, APBB3, LOC122526780,
KCND1, FMO3, IDI2, CLDN18, MOS, ANAPC2, NOTCH4, BORCS5, CCK, PCDHGA4, VIT, DRD4, FCGR2A, TM6SF2, DUSP23, HYI, OBI1, PRDX6, SLC9B1, TNRC6A, THUMPD2, LACC1, KREMEN2, ACVR1B, SCAMP3,
PLEKHG5, TRIM38, RPL39L, TSSC4, AZIN1, DNAJB14, EPHB2, PIM1, ALDH9A1, VPS37D, BUB1B-PAK6, KIAA0232, EXD1, SLC16A7, NRIP2, SYBU, CSTB, GLCCI1, TCEAL4, RAI1, TPM4, THY1, KCNN1, H2BC7, CRACDL,
POU3F4, LIN7B, MROH8, SPEF2, CTSO, GATD3, DCAF17, PNPLA7, COA1, COMTD1, HS6ST1, PSMA1, LEFTY2, SARNP, WDR49, CHD4, SERINC1, RAB3IL1, RC3H1, BEX1, TXNRD2, CCDC167, FAM111B, DHX57, SMIM10L2B,
LPAR1, NGDN, SPIN2B, ZNF462, BAG1, ARHGAP42, RHBDD2, FIGN, WTIP, AP1S1, ADAMTS5, ATP6V0A4, MANEA, TIMM17B, SERF1A

Set: DYNLT2
dynein light chain Tctex-type 2 (NCBI Entrez Gene Database, 6991)
